Organism: Homo sapiens
Source: Harmonizome dataset LINCS L1000 CMAP Signatures of Differentially Expressed Genes for Small Molecules
Set type: small molecule perturbation
Association: gene-small molecule associations by differential expression of gene following small molecule perturbation
Measurement: gene expression by L1000 assay

Increased expression (48):
- 1060P11.3
- ALOX5AP (arachidonate 5-lipoxygenase activating protein)
- CAPN2 (calpain 2)
- CCL19 (C-C motif chemokine ligand 19)
- CD69 (CD69 molecule)
- CDC25A (cell division cycle 25A)
- CHI3L1 (chitinase 3 like 1)
- CLU (clusterin)
- COL3A1 (collagen type III alpha 1 chain)
- CXCL13 (C-X-C motif chemokine ligand 13)
- GRWD1 (glutamate rich WD repeat containing 1)
- GZMA (granzyme A)
- H2BC12 (H2B clustered histone 12)
- HLA-DQB1 (major histocompatibility complex, class II, DQ beta 1)
- HOPX (HOP homeobox)
- HP (haptoglobin)
- IFITM2 (interferon induced transmembrane protein 2)
- IFITM3 (interferon induced transmembrane protein 3)
- KRT17 (keratin 17)
- LTF (lactotransferrin)
- LUM (lumican)
- MMP9 (matrix metallopeptidase 9)
- MNDA (myeloid cell nuclear differentiation antigen)
- MYCN (MYCN proto-oncogene, bHLH transcription factor)
- NAMPT (nicotinamide phosphoribosyltransferase)
- NNMT (nicotinamide N-methyltransferase)
- PDZK1 (PDZ domain containing 1)
- PLA2G2A (phospholipase A2 group IIA)
- PLK2 (polo like kinase 2)
- PPIC (peptidylprolyl isomerase C)
- PTGES (prostaglandin E synthase)
- RHOB (ras homolog family member B)
- S100A12 (S100 calcium binding protein A12)
- S100A4 (S100 calcium binding protein A4)
- SCP2 (sterol carrier protein 2)
- SERPINF1 (serpin family F member 1)
- SLC1A1 (solute carrier family 1 member 1)
- SLPI (secretory leukocyte peptidase inhibitor)
- SPRY1 (sprouty RTK signaling antagonist 1)
- SRGN (serglycin)
- SUB1 (SUB1 regulator of transcription)
- TCAF1 (TRPM8 channel associated factor 1)
- TDO2 (tryptophan 2,3-dioxygenase)
- UBE2J1 (ubiquitin conjugating enzyme E2 J1)
- UGCG (UDP-glucose ceramide glucosyltransferase)
- VDAC1 (voltage dependent anion channel 1)
- XIST (X inactive specific transcript)
- YWHAE (tyrosine 3-monooxygenase/tryptophan 5-monooxygenase activation protein epsilon)

Decreased expression (27):
NR1H2, RPS4Y1, S100P, IGSF3, NEAT1, ID1, CEACAM6, LIG1, PPOX, DLK1, IGL, TOB1, PAN2, SRRM2, HNRNPH1, KRT7, GREM1, IGFBP5, SPARC, HEPH, DDX3Y, GPX2, TMEM123, CDH1, SPOCK1,
RNASE1, APOE

Gene list: BRD-U70626184_BI-2536_MCF7_24_h_0.04_um
